Organism: Homo sapiens
Source: Enrichr library RummaGEO DrugPerturbations 2025
Set type: genes differentially expressed after treatment with a drug or compound
Resource: https://rummageo.com/

Up-regulated or higher (1481):
FKBP1B, CRYBG2, GIPC1, CPNE3, CTC1, TXNIP, TTLL7, GPRC5A, SLC45A4, GSTM2, KLRC2, KBTBD8, GSTM4, GCDH, RHOC, VAT1, PTGS1, ZNF420, WNT7B, GNAI2, CALB2, CHCHD7, HES7, UBE2H, DDIT4,
CYSTM1, MAPT, LCMT1, DMKN, VPS26A, EXOC6B, TIMP3, SLC37A3, TXNDC11, FOXO1, CD9, ASAP3, LRRC49, REPS2, HBEGF, SPTLC3, TOX2, TPMT, JUP, CYTH3, PRR5, MMP15, SNX2, EMP1, RNF122,
ZDHHC22, PRSS35, AFTPH, ATP6V1C1, PPP4R4, TOB1, AHCYL2, FAM91A1, RPS6KA2, SLC25A44, CRLF1, RFPL4A, CHAC1, AGAP2, PPP1R21, DTNA, ACO1, HERPUD1, NGFR, A4GALT, TAX1BP1, RMND5A, GINM1, RETSAT, NCKIPSD,
PEG10, PMEL, ROGDI, PPP2R2C, UCHL1, MSX2, LPCAT2, BACH2, ANKEF1, PTPN1, TMEM25, EXOC8, NRCAM, SLC27A1, FAM241B, OLFM2, DACT3, CETN2, H4C15, PIGH, CHRNB2, NOCT, ZFP36, OSGIN2, FAM131C,
IFI6, ENPP4, NABP1, SLC1A5, RFPL4AL1, ABCD3, ACADSB, LRRC8B, REEP2, ZSWIM6, TTC1, KIRREL2, SKP1, UBR2, NDRG3, AMPH, NOA1, MOAP1, PLPPR4, FSCN1, SYT14, TLN2, PRKAA2, SLC8B1, SPEF1,
EPHB3, RASD2, SEPTIN4, KDM1B, NANOS1, DNAJC12, FAM117A, ACOT13, DNAAF19, SERINC1, PCYOX1, CCDC126, RB1CC1, ATG4A, MAP2K3, LAYN, EIF4A3, IRF8, HIF1A, NFE2L3, HSD17B4, VPS8, LZTS1, MORN5, LMBRD2,
GLCE, ETV1, AGTPBP1, FGFR1OP2, PYGB, CITED2, HYDIN, CEBPB, TMEM205, RFESD, DUSP6, CLASP1, GOLGA7B, PRUNE2, SLC38A9, KCNG1, CCDC184, APMAP, SLC7A2, YWHAG, PARD6A, PLCD1, ERMP1, ARFIP1, ACTBL2,
MACIR, PRKCI, PALLD, ANKRD1, SYNPO2, SC5D, CLCN3, JUN, NQO2, DNAI7, RHPN1, CAMK4, SRD5A3, DENND2C, LCA5L, NUDT7, FBXO32, NR4A1, TMEM67, GPT2, EBF2, PWWP3B, OTUD7A, BAIAP2, SBNO1,
EHD4, DMD, TMEM50A, OASL, SAMD5, SLC31A1, MICU1, SOD2, ERBB3, ACBD7, PTGR1, IPO13, BPGM, TJP3, SNAPC1, ACSL6, HIBCH, SERAC1, EMC3, MERTK, CSF2RA, TNFRSF9, PICALM, MOSPD1, USP38,
RAB3A, PCYT1B, WFS1, SQSTM1, CDC50A, MAP1LC3B, BPHL, NSF, SPATA17, ATP6V1E1, ATP7B, EFNA3, FHIP1A, KHDRBS3, UCP2, TRAPPC9, PLCD3, TOR1B, SLC37A4, SH3BGRL, SLC12A4, ENAH, NSG1, RALGAPA2, CPEB4,
CYFIP2, DRC12, SYT17, GRB2, CALCOCO1, TTC19, CORO1A, PPP1R2, BNIP3L, IGF2R, STX3, TREM1, FZD9, EXPH5, FCHO1, FOXO6, TMEM221, P4HA2, STK38L, SLC16A1, METAP1, CHRM4, MBOAT2, ABHD6, TNFRSF21,
ATP6V0D1, ARHGAP26, AZGP1, UNC13B, RGS10, RND3, ACER2, DNAJB1, RIMKLA, GOLM2, SLC25A27, SMPDL3B, GADD45A, RNF114, ACTR6, RNF13, ARRDC4, FXR1, IL1A, MMP28, SIRT2, EGFL7, KHK, TSPAN5, WNT4,
TSPAN13, NR3C2, KCNQ2, ITM2B, AKT3, TMEM59L, PDE4DIP, NOMO1, SAMD14, SCN4B, PDZD7, RAB3IP, MOCS2, MARCHF2, NRXN2, PIGM, TMCC2, IFT70A, ARL15, HEXB, SAR1A, ATOX1, FBLN5, QSOX1, BSDC1,
AMN1, TESK2, DNAJC6, NDFIP2, LYPLAL1, TPI1, GM2A, RELL2, GCLM, OR6C74, TNIK, TMTC3, SLC38A3, SEMA3F, CTSB, BCAS4, COG2, LIFR, RASSF2, NIPSNAP1, MKNK2, EPAS1, SAMTOR, SEMA6A, NAP1L3,
WDR47, CDPF1, FTL, KIAA0513, FPR1, GABARAPL2, SRCIN1, DAAM1, GLRX, RND1, SLC9A1, DNER, PSMD2, ANKZF1, ATP2B1, PVR, ERP44, CFH, WDR54, PCCA, ARL4C, ENPP5, NANS, ENPP2, DGKA,
ABCG4, WDR83, EFEMP1, ADRB2, PKP2, HOOK2, SLC44A3, NOSIP, SUSD4, LMTK3, MARK4, DHRS2, ABLIM1, CHMP1B, RNF20, PAMR1, TMEM47, AZIN2, DDAH2, TUBB4A, EDA, TENT5C, GJA3, CBR4, CNNM4,
SLC17A5, ATP8A1, SLC25A39, LRRC75A, IL17RD, PARM1, OAT, TMEM198, PTPRH, CRYL1, AQP3, NOMO3, SARAF, SYNGR2, GDE1, SLC30A1, ELAPOR2, PALM3, CRYZL1, HLA-DMB, ERRFI1, MYO1E, DISP3, OSBPL6, ACSS2,
PTTG1IP, CRIPT, SLC4A11, FRAS1, DLGAP3, DPF3, ABHD3, ALS2, HEATR5A, RTN3, RBBP5, SDCBP, NBPF3, CHEK2, YIPF1, ATP6V0A1, CALR, TSPAN2, PLAC1, IL1RAP, TUFT1, WWC1, ANXA1, HES6, TNFSF9,
IQUB, TRNP1, ABLIM2, SEMA6B, TTYH2, CDON, GSN, PSMD13, GDF11, MFSD11, NDRG4, PPP1R3C, RABGAP1L, OTULINL, ZNF184, SEC22B, GALNT10, RANBP2, MAN1A1, DRC10, TMEM74, SLC41A2, ARFGEF3, MICA, IFT80,
C1orf226, CFAP99, SEPTIN6, KLHL28, CPM, ALG2, KCNH3, CGN, TPPP, SFRP1, INPP5K, RPS6KC1, ZNF277, DCDC1, BSN, RTBDN, CLPTM1, ABTB2, RAB39A, HSPA1A, GLRB, THEMIS2, ARK2N, SDHA, PBXIP1,
ATF3, TRIM36, NFASC, ST3GAL5, MGST3, PPP3CA, PAPSS1, UBL3, SSTR2, NCAM1, TNFAIP6, NOVA2, MSANTD3-TMEFF1, CADM4, TOR1AIP2, CRISPLD2, ORC4, TSPAN15, RMC1, UNC5B, CYP2R1, GLS2, PTGES, SLC60A2, CREG1,
BMERB1, RAB10, HDAC3, PSD2, PLP1, FOCAD, TNFSF18, PCMT1, PDIA4, FBXO33, AP4E1, ELOVL7, NAP1L2, WHRN, SLC26A6, PRDX1, PDGFRL, SORL1, TEX9, DIRAS1, GMNN, TUBA4A, MAN1A2, GALNT12, MTM1,
GAB2, H3-3B, NMRK1, GMPR, PIM2, KIZ, CALM1, ATP6V0E2, SPRY3, SSX4B, ARRB2, RGS9BP, LDAF1, JAG1, MAPK8IP1, THSD1, SEC11C, SCG2, DMAP1, ELOVL4, SMPD3, KSR1, MCF2L, SLC16A12, LRPPRC,
PFKFB3, AGFG1, MMP1, H1-0, NKD1, EPHB6, CRK, BAIAP3, APLNR, CASP9, PLPPR2, CRIP2, PLK3, ELOF1, IDH1, GJA1, PCYOX1L, RASSF4, RSPH4A, SPSB3, LRRC20, B3GNT5, CCS, CCDC28A, GNS,
NHERF1, SMARCD3, SRXN1, USP15, WBP2, UST, NIPAL3, EDEM2, HADHA, ATP1B2, WDR26, PTPRN, PCBP3, ZMYND10, WNT9A, FAM131B, TGFBR3, PDE2A, SUCO, C1orf74, MPP7, ANXA5, STX6, MYCL, CAMLG,
PLXNA3, STIMATE, TGFA, EVI5, TTC13, LRBA, NCOA3, CSRP2, SEL1L, MCTP1, ABAT, CBR1, PANK3, VIM, ATP6V1A, HLTF, FBXO3, H1-2, GAN, MMP13, PIGF, IGSF8, CREB5, KIF20B, TIAM1,
HS3ST3B1, KIAA0319, PIERCE1, ZNF778, KLF4, TOM1L2, PLAAT3, DKK3, FANK1, FLT1, ADAM15, ABCA3, ABRAXAS1, SLC6A8, LAMP2, SLC39A9, ITGB4, NEDD4L, MCAM, GCHFR, VGLL3, ULBP1, NIM1K, LRP6, SFMBT2,
ANO10, AGFG2, DOP1B, VKORC1, LMCD1, RIC1, C7orf57, SFTPA2, MAP1LC3B2, GAS7, EPG5, LAPTM4B, IFT88, AKTIP, RHOB, CLSTN1, HIVEP3, HYKK, PHOSPHO1, SELENOP, CAMK2G, WASHC4, MATCAP2, SLC8A2, OSTF1,
DENND4A, PCDH9, TM7SF2, CYB5R4, AGPAT4, DAGLB, PRAF2, PLOD2, FTH1, ACSL3, DCUN1D3, RALA, TMEM170B, CCDC112, CACNG7, SDC4, FAM8A1, COL4A4, STX12, CEP131, CRIM1, COTL1, CDKN2B, FYN, APEH,
CHORDC1, MYEF2, EPS8L2, TLCD4, HABP4, GDPD5, SLC17A7, SNX29, FGD6, TENM1, OCLN, ATP1A3, ATP6V1D, DFFA, KDM7A, BBS7, PELI3, ZSCAN32, STXBP1, SLC22A23, CCDC69, TRIB1, PLA2G4A, NFKBIZ, MARCHF3,
SYT13, CTNS, CAP1, STK17A, BBS12, ZDHHC3, INO80B, IER3, UBL4A, CACNB4, IER2, FAM53C, CREBL2, CDKN2D, MFSD12, GAREM1, CARMIL3, NAPSA, MGAT4A, CTTNBP2NL, GTF2B, INSR, LTA4H, RAB11FIP4, FBXO15,
OGFRL1, FZD4, PLS1, HSPA4L, PPM1B, DLST, TBC1D20, REEP1, MICB, SLC35D4, SLC7A5, ZNF28, MANBA, SUN1, B4GALNT3, LMTK2, SNPH, SDE2, CAPN5, ITM2C, CDR2, ZMIZ2, CLIC4, L2HGDH, ASAH1,
PLLP, GABARAPL1, SKIC3, SLC45A1, CAMSAP3, SERPINE1, IRGM, PID1, HERC5, MAX, PCNX2, AAMDC, NPC2, GPS2, ETNK2, MBNL2, HSP90B1, MXI1, DOCK4, ABCG1, CD70, NBEA, ZMAT3, S1PR1, CLU,
FAM89B, TXNDC16, SERPINE2, SMIM10L2B, DOP1A, SLC2A4, HYCC1, GDF15, SKAP2, CYP4F11, FBXO25, HEBP1, INPP5F, GET1-SH3BGR, VMP1, PLEKHM3, BICDL1, ATP1B1, SLC46A3, NATD1, METAP2, NIPAL1, EFNB2, RND2, PPM1J,
PSAT1, SPTY2D1, HS3ST1, TBC1D7, CSGALNACT2, CHST7, TSPAN9, NMNAT2, TMEFF2, GSTA4, ADIPOR2, LGMN, EFHC1, CCDC47, NME7, RRAGA, ALDH6A1, OLIG2, CCSER2, PLAT, GAPDH, MLF1, RAP1A, LDHD, RIMS3,
PACC1, YPEL2, ATP6V1H, SNCB, PIK3AP1, PCSK1N, AHCYL1, MAPK8IP2, FLRT3, SLC44A1, GDI1, TMEM141, DNAJB11, RNF182, EID3, CA13, PLCG2, ACSM3, SLX9, SHF, FUCA1, SLC31A2, GET1, HOXA1, WSCD1,
SH3GL3, SESN2, KLF5, CSRNP1, CHST2, ACSF2, MGAT5, CYP46A1, STK17B, MAP2K1, LRRC1, LMBR1, TSTD1, LLGL2, SLC23A1, SH3PXD2B, VTA1, GRAMD1C, POGLUT2, ZNF23, INAFM1, AP1S3, REEP6, CYRIA, ADIPOR1,
FOXO4, IFT52, PKIA, ULBP2, ST13, SCAMP5, PI4K2A, TCP11L2, ALAS1, EFL1, BCL6, RTN2, ASNS, NIT1, EEF2, PROC, SEL1L3, BSG, TSPAN33, DYRK3, CAMKV, CXXC1, MCOLN1, VWA5B2, SLC26A2,
FGFR4, PPL, SNAI1, VPS13A, ZNF365, CYP4F22, SCD5, DCUN1D2, ZNF761, SYT7, GCC1, FXR2, TMEM169, DUSP14, AHNAK2, MACO1, USP53, GPR155, EXT2, MKRN2, ATRNL1, DNAAF11, RPAP3, FRMD5, TRIM2,
KLHL25, SORT1, HSPA1B, IL3RA, SNX18, SYT5, SGTB, SLC2A3, ATP6V1B2, RAP2A, CSRP1, TMEM86A, AKR1B1, CHML, NCOA4, SH2D3C, ARL8B, DENND3, MRNIP, FAM171B, GMCL1, SLC39A6, KLHDC10, SYT12, IRS2,
KCTD17, PEDS1, PRKCSH, ZBTB7C, IZUMO4, KBTBD3, LIPH, IL21R, KIF13B, ATP6V0B, BSCL2, DNAH6, SPTAN1, SERPINI1, SMIM8, DHRS7, STRBP, NFIL3, TMEM175, ALDH4A1, OSER1, ARC, CLCN4, PREPL, CKB,
GLO1, CYB5R1, CDYL2, CCNYL1, SLC1A1, PIK3R3, KCNJ10, STARD5, GRHL1, ATP6AP2, TMEM45A, ATCAY, MAN1C1, RASA4, KIDINS220, WDR7, MED20, SYTL3, TMEM92, SURF1, RAB3B, SLC25A42, SLC25A4, KATNB1, IL18,
PKM, F2RL1, SHC4, UBB, SLITRK4, ADGRB2, SRFBP1, RNFT2, DNAJB4, SLC39A14, NIBAN1, DUSP5, HSDL1, PODXL, ENO2, EPN2, SERTAD2, LGI3, JPT1, PRRG1, CD302, KDR, ITGA1, GPR162, RAET1G,
RAI2, TUBA1A, PRKAR2B, SARS1, WDR17, LYPD6, TXNRD1, ADRA1B, ARG2, TFPI2, FNBP1L, EGLN3, BTG1, CHGB, SORBS1, IGFBP2, INSIG2, ZFAND5, RET, STX11, CADM3, POLR2L, FKBP7, ETHE1, CLDN1,
ARMH4, TMEM132A, PIGN, SYPL2, RALGPS2, FBXO36, KLHL7, ZNF260, PLCXD2, CYP1A1, FAM234B, DNAJB6, PJA2, SEMA7A, ETV3, ATG2B, KDM5B, FRRS1, ABCA7, CHRFAM7A, VSIR, SLAIN1, C21orf91, MPV17L2, SYVN1,
GALT, PAIP2B, TNFRSF19, CASZ1, CYP2U1, PLA2G12A, SMOX, ATP13A2, ERN1, HMOX1, UBE2E2, LYSMD3, LRRC28, PDE6D, ETV5, GPX3, SLC35A1, STX7, HSPA5, VGF, RGS17, RPL17-C18orf32, TPST2, BRS3, WASF3,
HOMER2, MOXD1, CDK5R2, LARP6, CACUL1, VCAN, CLTCL1, ASMTL, RIOK3, RADX, NUDT11, FAM114A2, UBR3, MXD1, SNAP25, ERO1B, BEX2, RAB8B, C2CD2L, DOK7, P4HB, ADARB1, ALAD, COL5A3, KLLN,
APBA1, IDS, GPATCH11, SPTLC2, TUBB2A, IGFBP3, PNPLA8, PITHD1, NXPH4, LMOD1, GPC2, UBE4A, OSGIN1, VWA5A, CGNL1, PDE9A, ENOX1, EFR3B, SNAI3, SPAG9, ZNF540, ANG, DEPTOR, EIF4E3, TSC22D1,
F11R, CALU, TIMP4, TDRKH, EPB41L5, OSBPL3, MAPRE3, SND1, ALDH1A1, PPM1E, UXS1, TINAGL1, BRIP1, GADD45B, AKAP12, GCH1, PCDH10, FAM107B, CCNI, GCA, RGS2, FAM220A, SATB1, SH3GLB2, RAB31,
SNTA1, ACBD4, RHOU, VSIG2, DNAH7, SPIRE1, HSP90AA1, TM2D2, SYN1, MAFK, KIF5C, NRGN, ELOVL3, NKIRAS1, VDAC2, NEDD9, EXT1, RTN1, HIP1R, ASPHD2, DNAJC3, BMAL1, HSD17B8, PLPP6, OSBPL9,
CTR9, JAM3, DYNLT3, OGDHL, RNASE4, PAG1, NCEH1, TMC6, MYZAP, HPSE, TUBB2B, PPM1L, PLAG1, SH3BGRL2, B3GNT2, ITGA7, H2BC21, ZCCHC17, GATM, TMEM255B, SNAP29, SCPEP1, P2RX7, EPB41L4B, CD81,
PLEKHH2, TFB1M, LRCH2, ELMOD1, CEND1, NQO1, IFIT1, ADGRG1, PYGL, RETREG1, SPARC, GFPT2, SEC14L5, CDC37, GZF1, ENDOD1, FLNB, SLC12A2, MTFR1, HID1, MFSD1, GSTM3, ADCK5, SCN3B, EML2,
SLC2A13, BLVRA, PGRMC2, SNRNP48, MCEMP1, HAPSTR1, SYP, MAOA, IFT22, ACTG1, SLC48A1, SLC25A21, TMEM255A, SLC8A1, FAM171A2, WDR19, ARL6, SLC38A1, TUBB3, SLC38A2, PKNOX2, CREB3L4, CARMIL2, SMYD3, PPARGC1A,
CCN2, HLA-E, ZRANB1, FKBP1A, ZNF354A, MYCBP2, PFKM, PINK1, HAP1, CLSTN3, ACAA1, XPR1, TACR1, CHST11, TMEM41B, MLLT3, RUNDC3A, LRGUK, RHBDD2, HTR1D, SCN5A, STAT1, HPCAL4, GFM2, PGPEP1,
RNF144B, DNAJC1, FAM229B, BBS9, TMEM38A, STC1, TAOK3, SLC30A3, C12orf60, SAMHD1, KIF21B, CCDC87, ANKRD42, TMEM63C, MXRA7, HADHB, UGCG, SESN3, MYORG, KRTAP1-5, PRRT3, AKR1C1, HS1BP3, PREX1, DISP2,
KCNN3, TMOD2, PPP1R14C, FBXO16, MOCS1, TRAFD1, BTN2A2, DNM1, ST6GALNAC4, RSU1, ARL4D, DNM3, RHPN2, MAPRE2, OAZ2, SLC25A30, IER5, MAP9, MFN1, DLC1, EEF1A2, BCO2, UBE3C, CCPG1, CERS6,
EVI5L, DUSP12, NR4A3, HPCAL1, TRPM4, CNN1, UBC, MLEC, KCNH2, AIF1L, FAM219A, ZNF385A, GPCPD1, CLEC2D, PFKFB4, USB1, CLEC16A, FOS, NSFL1C, PRPH2, APLP2, PPP6C, CDC42EP3, CHST1, AQP11,
MT1X, SLC38A12, TMEM63B, SLC4A8, RYBP, VCL, CCND3, MKNK1, TAC4, DNAAF3, NTN1, TMT1B, HPS5, PELI1, PLEKHB2, PPP2R5B, KRTAP2-3, SAMD9, JARID2, PRCP, HYOU1, CXADR, FXYD7, ROPN1L, CYP39A1,
TMC7, FAM3C, ITPR1, TAB3, MYO5B, NPTXR, PCDH1, GOLGA7, ABTB3, ITGB3, ARL4A, SLC29A4, RAB24, SEPTIN3, VEZT, SCGB1D1, EEIG2, TMEM120B, KRT86, VAT1L, SYAP1, DDIT3, MIMS2, HLA-DQB2, PGM2L1,
HMSD, SETD3, PARD6B, USP2, SLC22A17, TEX2

Down-regulated or lower (1441):
SLC39A1, NUP153, LZTS2, QKI, TOR1A, GCN1, PATZ1, NPEPPS, TLR4, CTSO, USP1, CLN6, XAF1, COQ9, TYMS, TALDO1, ABR, ITGBL1, DMAC1, SLBP, FAABTP, ASPSCR1, MAT2A, CDCA3, ECT2,
STOML2, TOPBP1, SH2D4A, ELP6, MTFR2, ERCC6L, DNAJC5, USF1, LRIF1, TXNDC15, LARP1, NOL11, ANXA8L1, CHRM2, TOR1AIP1, PCNT, TMEM223, BUB1B, ICOSLG, NRAS, BAZ1B, FUBP1, CLASP1, NAV3, ASF1B,
CNTROB, WDR13, ENG, ZBTB1, RPL7L1, PFAS, CDC25C, HIGD2A, RCC2, NMI, PHF14, NUDT15, DGCR8, PSMD7, APOBEC3G, UTP20, SLC12A7, CENPO, ZNF395, XRCC2, ZNF362, RGS12, RFC3, ARHGDIA, AKAP8,
ZNF644, GINS3, BARD1, HNRNPA2B1, LRFN4, MRPS7, FKRP, ALG8, JPT2, ZFPL1, POLE, DNMT1, MLLT6, MAD2L1, GPR137, DOCK1, ARHGAP23, TUBB, SNTB1, TRMT2B, PEMT, ZNF738, STAT6, DRAM1, USP18,
SLC25A13, SLC2A4RG, PI15, INPPL1, UBE2L3, FMC1-LUC7L2, CENPK, CCDC22, NOP56, DEK, SUPT16H, KLHDC3, TLK2, LAMB4, SLC71A1, HNMT, GBP4, FBXO5, ARTN, U2AF1, CUEDC1, AHRR, ZFP91, AURKB, TTC27,
MEPCE, FLOT2, TIMCC, KCNMA1, SNRNP70, UQCC2, CIAO2A, IL27RA, DDX54, NIPSNAP3A, GIMAP2, CTDSP1, TUBGCP3, TRIP13, LTBR, MCM7, NCAPD3, HNRNPM, SLC25A24, KDM8, CAPN1, UBE2Z, MSL1, SSU72, TAOK1,
CKAP2, WNT5A, GSTZ1, C1RL, STT3A, BCL7C, POLE2, UBE2Q2, IFI16, MYD88, GPD2, NEDD4, ATF6B, LIN9, TARDBP, ERLIN1, MRPL3, RNF145, PPIH, SH3GLB1, HNRNPF, FBXO4, CLMP, SMARCE1, KIF18A,
EPC2, FBXW4, MRPL11, SETDB1, ITFG2, GTPBP6, PPP1R8, CMPK1, DTL, MARVELD1, DDX46, PGGT1B, SPC25, PARP9, NOD1, PTPN9, XPO1, LUC7L2, UBTF, OTUB1, E2F4, ZFY, CCNA2, SCAF11, KAT7,
RNASEH1, HNRNPL, FAAP24, PTPN18, CDCA2, CTSS, PTPMT1, ST20-MTHFS, UBE2R2, ZWINT, MGST1, TGFB1I1, TDRD3, DCAF1, ZNF486, CDC27, NINJ1, MYBL2, PPP4R3A, CDC42EP1, TPM4, SMG5, CMTM6, SRSF5, TOMM22,
FANCA, DDX11, RRM2, ETF1, LAMTOR1, SON, MIS18BP1, NIPSNAP2, UFC1, NSUN4, NPEPL1, TIMM21, NCKAP1, CIP2A, FUS, SNRNP40, RNF138, KAT2A, PLAU, HDGFL3, RNF220, PPP1CA, COG7, EYA1, PRIMPOL,
TOP1MT, QTGAL, MSRA, CSNK1D, MRGBP, MCPH1, IL34, AUTS2, CPSF7, HNRNPD, EMP2, CNPY3, CAPN2, PUF60, PM20D1, MTHFD1L, C5orf15, ANP32E, UBAP2L, MEGF6, SYNDIG1, CDH11, RUNX2, TCF12, CTNNB1,
RBM3, SELENOH, USP11, CCND1, GTF3C2, PRTFDC1, U2SURP, PTGES3, SRSF1, ALG10B, PPIG, AGPAT2, PNISR, MELK, MND1, EIF2B5, GNG5, GSDMD, MCM4, PTBP2, TP53, VPS35L, NR2C2AP, POLA2, DHX15,
CDCA7, MICALL1, HNRNPA3, FOXL2NB, RCC1, PREX2, UBE2E1, PAN3, TET2, DTX3L, TIMELESS, GINS2, STAT5B, RANGAP1, CHCHD5, ADNP, PDS5A, U2AF2, CNDP2, TRIM28, WEE1, RAB34, SRSF8, ECPAS, PITX1,
RACGAP1, NLRX1, LHX8, ACKR3, GPX7, FDPS, SF3B2, SUCLG2, ELF4, SNRPG, TRIM8, XRCC3, RAD51, FBXL3, MOV10, HMMR, AFG1L, MCTS1, SACK1D, TCF7L2, COLGALT1, DCTD, SPATS2L, TNS2, NUP62,
MSN, MYLK, FGF13, SENP6, SFMBT1, PRR11, CZIB, AAAS, ZNF618, UBE2C, RFWD3, RBBP4, GBE1, IFRD2, CRTAP, NNT, TXNDC5, MLKL, ARL6IP1, RAB33B, PSMB8, RBM5, ATL3, ITGB3BP, SIRPA,
PRKAR1A, TANGO6, SEPHS1, C8orf33, BCLAF1, NUSAP1, PSMC3, RIN2, PLK1, SLC35D1, RNPS1, CPEB2, CCNE2, OIP5, RAD21, CAMSAP2, NNMT, MCM8, WWP2, ARMC5, L3MBTL2, ANKRD44, LNPEP, PNN, WDR62,
GPRC5C, ACTN1, ARSD, CBFB, PAIP1, CCDC137, JADE2, NT5C, MMP14, SLC25A15, PTPRA, TUSC1, GFER, PTGFRN, KDELR1, HNRNPC, SLC10A3, KBTBD2, TLE5, GRWD1, SRRT, YAP1, XIAP, RCCD1, CDK4,
ACIN1, EPHA4, TAGLN2, XPO4, GNB4, HNRNPUL1, C9orf40, OTUD4, MCM6, PBX2, MED24, CHD1L, MRPL54, PIGW, CDK1, NR2F1, EME1, CAPRIN1, MTBP, IFI44L, TFDP1, FASN, SPPL2A, SLC25A37, POMGNT1,
P3H3, PTMA, TNS3, ASPM, ORAI3, COPZ2, POLD3, SASS6, CXXC5, SMC1A, ZC3H11A, CMTM3, PAICS, PRPF38A, FSTL1, DONSON, GNAQ, TRAF3IP2, KRIT1, HIPK2, CKAP4, ACTR3, NYAP2, PCDH18, HSPA14,
CENPM, NFATC2IP, NUP35, WDHD1, COA7, RTL8B, DNAJC7, ZNF76, GPATCH4, RBM23, DPH2, CLSPN, CBX3, ADI1, C8orf82, ZNF714, CEP192, PLEKHJ1, TOMM40, CCN4, HNRNPH1, RPS6KA4, MRPL9, DNAJC11, MORF4L1,
UFL1, DOCK10, ALDH5A1, CENPA, CBR3, ATPAF1, CDCA5, MIS18A, ZMYND8, SMOX, NCAPH2, NAGLU, ATIC, CNTNAP3, HMGN3, KIF4A, NREP, DNAH5, SLC7A6, TELO2, SPC24, TUBA1B, DHX33, TMEM64, FOXA1,
PDCD7, TRPC3, HMGB2, NEXN, ATM, LDHA, ARSJ, SPIN4, ISOC2, PARP2, HNRNPH3, IFIT3, HJURP, RBM39, LSM4, ZNF430, TRIM47, TMEM87A, CCAR2, TM9SF3, CCT5, PON2, WDR76, UXT, DLGAP5,
USP22, ESCO2, KIF14, ALPK2, NPTX1, NUF2, ZNF100, STRA6, ELAC2, IRF9, RAD51D, RFC4, NCAPG2, PRDM10, CEP41, MATR3, NUP205, ALX4, PBDC1, FHIP2A, HMG20A, BRCA1, DHRSX, PMEPA1, AXL,
KPNA2, BTN3A2, SMC4, B4GALT2, LARS1, COIL, DBF4, SLC47A2, RBBP8, FEN1, IL1R1, DIAPH3, BRCA2, CDK15, CDCA4, IFITM2, TSPAN4, POLE3, DYRK1A, NME6, KIRREL1, MRPL23, ZC3HAV1, RBMS3, LEF1,
SPCS2, CHRAC1, DEPDC1B, TK1, TASOR, ILF3, GPX8, MOGAT1, HNRNPA1, RPIA, LANCL2, QRICH1, ZC3H7B, DAND5, OBSL1, MCM9, POGLUT3, COLEC12, CYP27A1, KPNB1, HSD17B2, SPAG5, TNPO2, P2RX6, CENPQ,
SMARCD1, DDX39A, CCNF, SFPQ, DDX39B, DNAJB12, ANAPC1, DNPEP, SLC25A43, LYPD1, SRSF3, DPYSL3, MPDU1, SLC25A22, SNX5, KDM3B, ZNF367, ZBED1, MACROH2A1, SYDE1, CXCL12, BUD13, NUP107, NCAPH, SRSF10,
VSIG10, ATAD2, OCIAD1, PRMT1, ELP5, HMGXB4, WNT5B, MED16, SLF2, HNRNPAB, EXOSC10, SOX12, MBNL1, DNLZ, GYPC, IGFBP4, CENPL, PDGFRB, HIPK3, SREK1, UROD, RANBP1, ATXN10, CDCA8, SPNS1,
IRX1, MCM3, DSN1, GTF2IRD2B, BANF1, ZNF254, SMPD4, TNFRSF11B, EIF4G2, ZNF43, SCARA3, CCDC80, APOL3, SORBS3, CDC25A, QSER1, FRMD4B, ZNF384, MAPKAP1, CNOT9, TADA3, CDK6, RCC1L, KIF20A, FKBP4,
PIGO, MDFIC, CTPS1, HECTD1, LRIG1, CKS1B, CDC45, ANKRD28, NSMAF, TRA2B, NSD2, KIF15, RFTN1, ADCY7, KIF2C, RABL6, SMYD2, TMEM237, SREK1IP1, SNRPC, PRRC2A, TAX1BP3, TMBIM4, NASP, NDUFS2,
SOAT2, SRSF2, TEAD4, SP3, STEAP1, THRAP3, WBP11, DDX60, SLC19A1, HMGB3, C1QBP, CDT1, GUCD1, BUB1, TMX4, ZNF207, SEPTIN8, SRSF7, GTSE1, STING1, NSD1, SPINDOC, NRP1, PHETA2, ZFR,
BAG2, PCBP2, LPAR6, WDR4, ZNF33B, ZNF93, TROAP, MLST8, SEMA4C, FANCD2, SLC37A2, MRPL12, ZNF710, COMMD4, TARBP2, DCPS, LPAR1, DEPDC1, STAG2, TXNRD2, PIP4K2B, AKT2, NEK6, COL5A2, EPC1,
PES1, SETD7, BHLHE40, TMCO4, CARD6, SIGIRR, ATAD3B, KMT5B, PANK4, FUCA2, AKT1S1, CLIC1, DHX9, TMEM52B, COMT, RBL1, XRCC1, PDHX, ZFP64, CCDC34, NAT10, PAQR7, MCRIP1, MCCC2, CFLAR,
VRK1, RABL3, TMED1, MRPL40, CCDC9B, ACOT2, CSE1L, LAMTOR4, RAN, ZBTB14, RDH10, AVEN, FANCI, POLR2D, FLII, SF3B1, MYO1E, CNBP, UCK2, ATL1, PRC1, STAP2, NUCKS1, TMEM258, TMPRSS4,
E2F1, APOL6, TNFRSF1A, B3GLCT, FAM20C, RBX1, EXO1, SLC5A6, CTDNEP1, MPPED2, PKN3, USP5, GINS1, ZC3H7A, MCMBP, EMG1, POLDIP3, ALYREF, ENOX2, TEDC2, MTA3, PTBP1, CENPI, TRIM22, HFE,
CERS2, CCDC50, DRC8, TBXAS1, AKAP6, CTBP1, RAVER1, MAGED1, CTCF, ZGRF1, RIN3, DDX5, PRKAR1B, KIF23, PHF11, SNRPE, CEP20, ADAR, ENO1, ORAI2, ARHGAP33, MOB1A, VCAM1, DHDDS, ZHX1,
ARFGAP2, UBE2D3, MRPL15, DHRS3, PEX14, FOXM1, SPDL1, SPAG7, ZNF689, COPRS, SPOCD1, NDUFS3, DCK, FJX1, CHEK1, SMYD5, RIN1, MTMR1, LRP12, RAD51AP1, SNRPB, PER2, VPS52, RPRD2, GBP1,
ATAD5, MGST2, YARS2, KHDRBS1, CENPH, PTTG1, IL15RA, USP13, INTS6, RBM4B, ELFN2, PCBP1, ADAMTS5, ZBTB2, ING5, PCNA, RBM10, PPIP5K2, TIAL1, TMEM35B, PSME3IP1, PIMREG, ISOC1, YY1, MYO19,
IFI35, TAF9B, FAM217B, GOSR1, ATN1, ELAPOR1, DPP9, TAF1, NCOA5, LHFPL6, PBRM1, WDR82, MANEA, IL4R, OLFML2B, LAMB1, HAUS1, CASD1, ZBTB38, TSKU, CRYBG1, ACSL5, ZWILCH, HNRNPDL, NEMP1,
SERPINH1, UBP1, DDX23, PPRC1, ARAF, TPM1, KIFC1, SEPTIN7, PMF1-BGLAP, BMAL2, DTYMK, TMEM158, TACO1, CYB561, PAGR1, PSRC1, KNTC1, EXOSC8, SNRPD2, ANGEL2, DPEP3, PDS5B, WDR6, CASP1, RPRD1B,
SKA3, SCMH1, KIF22, NCSTN, MTHFD1, HCFC1, HNRNPU, CBX5, KNSTRN, ARHGEF39, SH2B1, NUP50, NDC80, SAMD9L, LSM7, DAZAP1, SMARCAD1, PLK4, TEF, SEMA3A, DHFR, WDR5, HNRNPR, HMGB1, ERAP1,
VEGFC, COPZ1, MUSK, NDUFB2, DNAJC22, DHX35, STMN1, CNRIP1, RARG, MGME1, SRSF6, CUL1, PRP4K, RAB43, ARPC1B, AP5S1, PHLPP2, TMEM18, NCAPG, KIFC3, IFNGR2, RAB1B, LMNB1, RHNO1, NELFCD,
STIL, COMMD7, B4GALNT1, THOC7, SFXN5, RCN1, WDR18, BRPF3, LRRK1, DHRS4, PTPRG, NR1D2, PPP1R14B, UNKL, CDC25B, CDC20, NDST1, ORC6, TMEM44, ARHGAP11A, SMNDC1, PBK, TTF2, ZNF521, ZMYM3,
MSH6, SCAF8, AURKAIP1, TK2, TLK1, ERAP2, INTS3, ABCC4, STRN4, SENP1, NRSN2, DENND1B, TMEM43, OXCT1, C1QTNF6, VPS72, INCENP, LRRC41, TACC3, PTPN2, TMEM138, DPP3, HOMER3, APOBEC3C, REEP3,
CSDE1, MRPL41, TRIP12, SMARCC1, ABHD16A, RAD54L, TAF6L, TPX2, DDX56, PABPC4, SRI, DDX59, SRRM2, DENND2B, DGLUCY, NEK2, ARPC3, LARS2, GALNT15, MGAT5B, SZRD1, NDUFA6, FZD7, DNAJC9, CKAP2L,
NABP2, APOBEC3B, MMAB, HASPIN, TOMM6, CENPN, BRIP1, FOXF2, ARMC6, FAM120A, CDK2AP1, LYN, EOGT, PPP4R3B, PLXNA2, IGFBP5, TOP2A, ALG14, TIA1, TSR1, MTIF2, PCF11, HSD3B7, PALB2, IDH3G,
TUG1, SUMO2, SCRN1, TTK, CDH6, PHF23, DCAKD, VAMP5, BRD9, RCBTB2, TXN2, C8orf58, DAZAP2, UBE2E3, PSMB9, CCNB1, SMG9, TONSL, FAM111A, NUP37, MCRS1, ZCCHC3, PABPN1, RPTOR, AURKA,
PHF2, PFN2, NOL12, DUS1L, SYNCRIP, SRSF4, PUM2, SRMS, RABEP2, SAFB, MAZ, ANLN, RARRES1, MCM5, ANGPT1, TNFSF12, ATP5MC2, HIRIP3, TFPI, CDK2, TRIP6, EI24, ATF5, PDE5A, CARD8,
SMIM44, TMEM248, KEAP1, BORA, TNFAIP2, IQGAP3, LSM5, NRBP1, LDB2, NFKB1, SLC43A3, ANP32B, KCTD15, ANAPC15, CAMKK2, TLCD3A, APOBEC3D, VPS36, SMAD1, TOR3A, FBXL17, IRAK1, PCDHB16, POMK, RABEPK,
KIF11, DUS3L, MASP1, TRIM21, IVNS1ABP, MTR, PPIF, KIF20B, CLPP, INTS14, DUT, DDX17, FAM111B, RNF103-CHMP3, DKC1, HRNR, SKA1, MRPL30, NME4, CAMKK1, PRNP, YWHAH, ZNF469, NCS1, EFS,
SENP3, ANGPTL2, TACR1, ELOVL6, ZBED5, SGO1, PARVA, WAC, PPP2R1A, EIF4A1, COA3, ASXL1, CHST14, FAM20B, SSRP1, FZD6, SHLD2, PYM1, SGO2, BCAT1, EFEMP2, SET, PSMB10, LARP7, EMP3,
LMNB2, FIRRM, ZC3HC1, ZFX, PFN1, RBM8A, PDCL3, JPH2, MCM10, OAS3, RASL11A, TEAD2, RBFOX2, RBM14-RBM4, TMPO, CHTOP, ARHGAP31, PRMT2, ITPA, MLC1, B3GALT6, TRMU, LSM3, TOE1, PSMA1,
PARP10, VOPP1, TBL1XR1, CCNB2, KAT6B, PRPF38B, CCDC14, KIF18B, TSPAN17, UBA7, MSI2, AGPAT3, KDM2B, PNRC2, S100A11, PLEKHA2, UNK, MAP3K6, TCF19, MTMR2, TLR3, RRM1, PKMYT1, ERI2, ATXN2L,
COL1A2, BRD8, DDX6, MAGOHB, CTPS2, C11orf58, TM9SF4, EZH2, GABPB1, NUDT3, NFIX, TNFRSF14, NAA60, E2F2, APH1A, GEMIN4, GTF3C6, SLC35C1, PGAP3, CYB561A3, TMEM39B, DSCC1, HNRNPK, PHF19, IDH3B,
TMEM250, RTP4, DNA2, ANTXR1, SPG21, LSM14A, TYW3, MX2, EIF4ENIF1, BEND3, USF3, HMGN2, MLH1, MRTO4, EIF4E2, CTBP2, SF3B3, PLP2, MYOF, EWSR1, EIF4G1, SHISA5, LIF, ESPL1, PTGR3,
IPO4, PTPN12, UHRF1, NUP155, HDGF, HOXD11, RBMX, MAGED2, HERC6, ARFGEF1, DBF4B, AKR1B10, ALDH3B1, MASTL, SHISAL1, MAP3K20, YWHAE, YJU2, UNG, POLA1, SFXN1, MRPS18B, ABCE1, GPX1, EIF5AL1,
NDUFC1, GTF2I, UBA2, ABCC3, ZNF428, WSB2, ARF3, DARS2, ATP5ME, GNG11, RMI2, H2AZ1, PAF1, URM1, ZNF532, ZNF24, MSANTD3, DERA, POC1A, SRC, TCF25, SHCBP1, KANK1, XRCC5, DNAJC2,
NLGN4Y, SMARCB1, NONO, C4orf46, B3GNT9, KRTCAP2, DNAJC17, TRAF1, BTN3A3, PER3, HSPE1, TMED7-TICAM2, IGF2BP3, ZNF888, KCNE4, MTA2, CASC3, NCAPD2, NAE1, BIRC5, CDK12, HDAC7, FSAF1, NUP85, KAT5,
WDR77, PEF1, CREBZF, AK5, TCERG1, C1orf174, NR2C2, NACC1, BTBD6, DUS2, RNASEH2A, CAPZA1, PARP4, GNB1, DIS3L, SMARCA1

Set: GSE142210 9 V 6 PANOBINOSTAT HUMAN
Study: GSE142210
